Organism: Homo sapiens
Source: Enrichr library LINCS L1000 Chem Pert Consensus Sigs
Set type: genes differentially expressed after treatment with a drug or compound
Resource: https://maayanlab.cloud/sigcom-lincs/#/Download

Up-regulated or higher (250):
CKS1B, GSTT1, S100A14, CLDN8, FKBP5, P2RX5, SLC1A1, UGP2, ITGA8, BMPR1A, SLC39A8, GPR37, SYNM, CD99, HMGB1, KDSR, MRPL57, SERPINB5, LTF, CD9, NEK2, DSTYK, S100A10, MGLL, LIN28A,
OSBPL1A, AMIGO2, RHOBTB3, ARNT2, GALNT11, DDX21, KANK1, PSME2, CD84, CXCL9, HMG20B, SUV39H1, TARP, HNMT, RIN2, S100A4, ENPP2, MAN1A1, RPS4Y1, INHBA, SLC2A10, HOXB6, ACTC1, PSME1, TGFBR3,
MT1G, LAT2, GLUL, KRT81, ADAT1, ACTA2, CARD10, SELENBP1, TIMP1, TPD52L1, CCL19, VEGFA, GPRC5A, TGIF1, LRRC2, PFDN5, CD44, ZNF395, CDC25B, ADK, CST1, FGF13, PLN, CD3E, NT5E,
GSTO1, FHL1, SPRY2, CHMP2B, ZIC1, FADS2, CCNB1, KLRK1, RAC2, SCGB2A1, NEBL, DKK1, MFAP5, ETNPPL, AGTR1, ADH1B, FILIP1L, PSMA2, ANXA1, TSPAN1, PERP, PTPRCAP, CEMIP, MB, IFITM1,
DEPTOR, GREM1, SERPINE2, SLC4A4, FST, TPBG, IFI6, HTRA1, PDE4DIP, CXCL14, BMP4, AKAP1, TRPS1, FZD10, CALHM2, RHOH, CD2, PCBP1, RNFT1, RCBTB2, PLK1, DAZAP2, NR1H2, LTBP1, CTSW,
MANSC1, IFRD2, CKS2, ESRP1, ISG20, TRAF3IP2, PITX1, DIO1, LIMCH1, CLU, CGA, EPB41L4B, SCGB2A2, MAP7, IL7R, ABCA8, PCOLCE2, CRABP1, LPAR1, ARL6IP5, IFI27, IRS1, IL1B, GMPR, DSP,
BTD, ASS1, ASPM, GLYAT, AOX1, TNNT1, FAR2, ACOX2, IKZF1, FXYD3, E2F2, ACTA1, SOX9, HSD11B1, MANF, ADRB2, FDPS, CD3D, PRSS21, CRYAB, CCND2, NR1H3, TIMP3, DAP, DSE,
SLC24A3, CXCL12, GTF2H5, RTN2, PAPSS2, KIF14, LGALS1, UGT2B28, IGFBP6, TFPI, COL6A3, SLC30A1, HSPB8, PDLIM3, LCK, CSRP2, FYN, ITPRID2, CCND1, GZMA, ACAT1, TRIM29, GNA14, PCNA, ACTG2,
PRDX2, HMGB3, TNFRSF11B, HOPX, PHACTR2, NKX3-1, HGD, ZNF281, IGSF6, S100A8, ACAT2, SCGB1D2, PEX11A, ENPP1, IL17RB, APOD, GAL, AKAP7, STOM, PQBP1, TYRP1, PAK6, EPCAM, AQP3, SLC47A1,
ANGPT1, PRKCQ, QPCT, UGT2B4, CPS1, EIF1AY, DDX3Y, PSTPIP2, MMP1, KDM5D, SPP1, AZGP1, TLR4, PLEKHA5, MAF, ADGRG2, PIR, S100P, ICA1, SLC27A2, TMEM47, IFIT1, TMEM158, CD3G, FYB1

Down-regulated or lower (248):
ABCC1, ADGRL2, AKAP12, ALDH1A1, ALDH2, ALOX5, ANGPT2, ANKRD27, AP1S2, APBB2, ARFIP1, ATP7A, AZU1, B4GALT5, BCAM, BCAT1, BGN, BIRC7, C1QA, C5AR1, CASP10, CCDC6, CD163, CD2AP, CD40,
CD74, CD93, CDC42BPB, CDH6, CERS6, CHIC2, CHPT1, CHST2, CLDN1, CLEC2B, CLINT1, CNN3, COL14A1, COL5A1, COPB2, CRIP2, CRISP3, CRISPLD2, CRNN, CXCL1, CXCL2, CXCL3, CXCL8, DAPK1, DAXX,
DIABLO, DLD, DNAJA3, DNMBP, EDNRB, EFHC1, EFNB2, EGFL6, EGR1, EIF2AK3, ELANE, ELOVL5, ENC1, ENTPD1, EPHB2, EXOC7, EXTL2, EZR, FABP4, FABP5, FABP6, FAM13A, FBXO11, FCER1G, FCGR2A,
FCGRT, FGFR3, FOS, FOSL2, FOXO1, FRY, FUT8, FXYD7, GAB2, GAPDH, GLS, GNA11, GNA15, GNAI1, GOLT1B, GPATCH8, GSN, HILPDA, HIPK1, HIPK3, HLA-DPA1, HLA-DPB1, HLA-DQA1, HLA-DQB1, HLA-DRA,
HLA-DRB1, HMGN3, HMOX1, HSPA12A, HSPA6, HSPG2, ID1, IFNAR2, IFRD1, IFT57, IGFBP2, IGFBP4, IL18R1, JAG1, JAG2, JAM3, JCHAIN, JMJD6, JRKL, JUNB, KAZN, KCNK3, KPNB1, KRT13, LAMC1,
LAPTM4B, LIG4, LMO4, LRRC17, LY6D, MAGEA4, MAGEA6, MALL, MARCKS, MCM3AP, MDK, MED13L, MSX1, MUC4, MYH10, MZB1, NAMPT, NBL1, NDEL1, NDRG4, NID1, NLRP2, NMU, NPTX2, NR4A1,
NR4A2, NRN1, NXN, OGA, ORC6, P4HB, PFKFB3, PFKL, PGF, PHACTR1, PI3, PIK3CD, PLBD1, PLCB3, PLD3, PLOD1, PLTP, PNKP, POFUT2, POLG2, PPP1R15A, PRKAR2B, PRKCA, PRPF4, PSCA,
PSMD3, PTCH1, PTK7, PTP4A3, RABGAP1L, RARA, RBP1, RGCC, RGS1, RHOB, RRS1, RUBCNL, S100A12, SCARB2, SCEL, SEC63, SERPINB2, SERPINB3, SERPINB4, SERPINH1, SFRP4, SIK1, SIRT3, SLC25A14, SLC26A2,
SLC7A1, SLIT2, SLPI, SMC1A, SNAP25, SOBP, SOCS3, SPON1, SREK1, SRGN, STC2, STIP1, STK39, SUCO, SUSD4, SYT11, SYT17, TAC1, TGFBR2, TMEM259, TMEM45A, TNFAIP2, TNFAIP3, TNFRSF21, TNFSF10,
TNFSF4, TNS3, TSPAN12, TSPAN13, TTC3, UBAP2, UBE2M, UCHL1, UGCG, UPK1B, USP3, USP7, VAPA, VASH1, VSIG4, VWF, WASF1, WFDC2, WT1, YME1L1, ZC3H12A, ZEB1, ZNF587

Gene set: Ifenprodil
